Organism: Homo sapiens
Source: Enrichr library LINCS L1000 Chem Pert
Set type: genes differentially expressed after treatment with a drug or compound
Resource: https://clue.io/

Up-regulated or higher (100):
ACTL7A ADAMTS7 ADCY2 ADCYAP1 ADH5 ALDH4A1 ALDH7A1 ALG12 ANGPT2 ANK1 ANXA11 APBA1 APEH ARID4B ARIH1 ASPN ATF4 ATN1 ATP6V0E1 BCL7C BIRC2 BMP10 BOP1 C11orf71 C1orf35
CALU CAPN10 CARMIL1 CASKIN2 CASP1 CAV2 CCL5 CCND2 CD3E CDC45 CEP68 CEP76 CFH CGREF1 CLDN15 CLIP1 CLU CPN2 CYLD CYP51A1 DMWD DPM2 DPT DPYSL4 DYRK2
EHD2 EHMT1 EI24 ELAC2 ENSA ENTREP3 EPOR ERG ERG28 ETV2 FASTKD2 FBXO9 GNG5 GPER1 GREM2 GRIK1 GTF2H3 GZMH GZMK H2BC4 IGF1R IL17RC KBTBD11 KIR3DX1 KLHL26
LOX MAPRE3 MARK1 MIA2 NPHP4 ODR4 P4HA2 PAX8 PIGF PNP POU5F1P4 PRCP PSMB10 RAD50 RELB RHOV SLC14A2 SMNDC1 SORBS3 STX1A TACC2 TAF1A TLCD3A TRIM13 UBR7

Down-regulated or lower (43):
- TFDP1 (transcription factor Dp-1)
- ANXA11 (annexin A11)
- AKR1C1 (aldo-keto reductase family 1 member C1)
- HLF (HLF transcription factor, PAR bZIP family member)
- ABCC6 (ATP binding cassette subfamily C member 6)
- AJAP1 (adherens junctions associated protein 1)
- ARHGAP26 (Rho GTPase activating protein 26)
- CES2 (carboxylesterase 2)
- DAG1 (dystroglycan 1)
- ACADL (acyl-CoA dehydrogenase long chain)
- CD59 (CD59 molecule (CD59 blood group))
- CEP85 (centrosomal protein 85)
- ARMC9 (armadillo repeat containing 9)
- CCL19 (C-C motif chemokine ligand 19)
- HTR3A (5-hydroxytryptamine receptor 3A)
- NFIB (nuclear factor I B)
- RPS6KA1 (ribosomal protein S6 kinase A1)
- ELSPBP1 (epididymal sperm binding protein 1)
- HLTF (helicase like transcription factor)
- CHI3L1 (chitinase 3 like 1)
- HEBP1 (heme binding protein 1)
- FGF18 (fibroblast growth factor 18)
- ADRB3 (adrenoceptor beta 3)
- CREB3L1 (cAMP responsive element binding protein 3 like 1)
- AAGAB (alpha and gamma adaptin binding protein)
- ATP5MJ (ATP synthase membrane subunit j)
- MCOLN1 (mucolipin TRP cation channel 1)
- KRT19P2 (keratin 19 pseudogene 2)
- CD24 (CD24 molecule)
- INTS15 (integrator complex subunit 15)
- EHBP1 (EH domain binding protein 1)
- FAXDC2 (fatty acid hydroxylase domain containing 2)
- ITGB5 (integrin subunit beta 5)
- INSIG1 (insulin induced gene 1)
- PRR7 (proline rich 7, synaptic)
- HLA-DRB6 (major histocompatibility complex, class II, DR beta 6 (pseudogene))
- CD164 (CD164 molecule)
- HMGCS1 (3-hydroxy-3-methylglutaryl-CoA synthase 1)
- GORASP2 (golgi reassembly stacking protein 2)
- RASA1 (RAS p21 protein activator 1)
- AP1M2 (adaptor related protein complex 1 subunit mu 2)
- CDK6 (cyclin dependent kinase 6)
- TSPAN3 (tetraspanin 3)

Gene list: CPC020 MCF7 6H-BRD-K06750613-10.0
